Organism: Homo sapiens
Source: Enrichr library RummaGEO DrugPerturbations 2025
Set type: genes differentially expressed after treatment with a drug or compound
Resource: https://rummageo.com/

Up-regulated or higher (307):
CMBL PPP1R15A ANKRD9 CASP8AP2 RAB23 EIF1 ICAM1 GPATCH2L NOP56 MRPL49 SLC20A1 RHBDD2 PCK2 PMAIP1 RDH10 STAT5A CDPF1 GINS3 ZNF687 KLF10 E2F7 RRAD PLCXD1 NPHP3 ZNF547
PLEKHH3 JPT2 VSIG10 TSR2 HOXB3 BRIP1 HAUS5 ZNF121 CCNL2 TIMM44 VEGFA GUCA1B SRSF2 ZNF646 ZNF621 ORC6 CDR2L ATP1B1 PRDM2 NPTX1 ZFP36 ZCCHC3 TIMCC SLC38A1 DDIT3
CCNT1 DBR1 TOR1AIP2 E2F8 PLAGL2 TRAPPC14 DCTPP1 PLVAP NR2C2AP MCM3 NFKBIE CCNE2 IL6ST DLL4 ZBTB1 RWDD2A CYP4V2 RRM2 MCM10 ZDHHC23 RELA GJD3 GCC1 ATF4 CPSF7
CCDC22 REL HS3ST3A1 DNAJA4 AUNIP TPI1 PIGZ ARL5B CLPSL2 RTL10 POLR2A TTPAL SEC14L2 FAM222A SYNM RELB MYCL BRD2 ATF5 KDELR2 SRSF6 NFKBIA CLDN12 DTL PEA15
CNN3 MEPCE ACD NBPF20 LHX2 IER2 BAG5 TRAF4 HEXIM1 RIMS3 XRCC2 COMMD4 BCL3 JMJD7-PLA2G4B TIMELESS ARID5A USP37 ATF3 UBC CDKN2AIP TONSL MROH6 RSRP1 TRIM56 UBQLN4
NXF1 TP53INP2 RAB22A DDB2 EXO1 MCM8 DUSP2 IER5 MED29 RFC2 ETS2 C19orf25 JUN SMARCC2 SDE2 RAD54L RFC5 IL4I1 PKMYT1 LRG1 MALT1 ZNF101 C1orf198 SIRT4 C1orf167
JPH1 RHOB ZNF684 IBA57 CHAF1B MARCKSL1 BTG2 TPBG UCK1 CCL4 TYMS RYBP GPRIN1 ICMT NPPC FICD RBM4B CDCA5 PMEPA1 MBD4 MCM4 CCNE1 ADCY4 CLN8 SLC3A2
ZNF761 ISG15 RNASEH2A BTG3 FHIP1A MASTL BSDC1 OPTN TRIM36 KLHL11 DUSP8 USP49 JUND TNFAIP3 ZMYND19 CD200R1 LRRC3 TSPYL2 FOXRED1 E2F1 RUSC1 CEP78 PTGER4 RNASEH1 TAOK2
CSRNP1 FEN1 ZBTB21 ZNF530 SOD2 PTX3 IL1B NECAB3 TP53 MYORG RAB30 SDC4 CCNL1 E2F2 ZNF672 FAM53C P2RY1 CTSK KLF11 GINS4 CDC6 KBTBD8 SLC25A4 MSANTD2 POLE
ERVK3-1 NR2E1 CYB561A3 ASDURF CXCL8 TNFAIP2 PPP1R15B MSH6 NRARP MCM7 LY6G5B STK39 DNAJC9 NFYA CYB5A TNF B4GALT4 HIVEP2 SLC25A15 SLC5A3 GINS2 SLC2A6 CD40 POU3F1 NFKBIZ
MRI1 NFE2L3 PNRC1 COLEC11 KHDC4 KIF1B CHAF1A PLK2 NFKB2 TBX20 CRLF1 FBLL1 SLBP CLSPN SGK1 UNG CIMAP1B EXO5 MRPS25 CDC25A SERTAD1 ZC3H12C RING1 FAM111B DONSON
ABHD11 ZNF367 SIN3B CDK2 ZNF697 SEMA7A AP3M2 STRIP2 PHF13 MYBL1 SPTY2D1 GET4 MYO1E KDM6B BRPF3 ZBTB11 CBX2 MXD1 FANCG ARK2N PLCG1 NKX3-1 PSMC3IP TAX1BP3 JAG2
HELZ2 POLR2D RGS16 PLK3 EGR1 CD83 ASF1B

Down-regulated or lower (664):
AAK1, ABR, ACACA, ACTN1, ADAM10, ADCY7, ADCY9, ADGRA3, ADGRL2, ADGRL3, AFF1, AFF3, AFTPH, AHCTF1, AKAP1, AKAP13, AKIRIN2, AKT3, ALPK1, ANKRD11, ANKRD17, ANKRD28, ANKRD44, ANLN, ANO6,
ANOS1, ANTXR2, ANXA2R, ANXA6, AP3B1, APAF1, APBB1IP, AREG, ARFGEF1, ARFGEF2, ARHGAP11A, ARHGAP15, ARHGAP17, ARHGAP26, ARHGAP30, ARHGAP35, ARHGEF2, ARHGEF39, ARHGEF6, ARHGEF7, ARHGEF9, ARID1B, ARID2, ARL6IP1, ARL8B,
ASAP1, ASCC3, ASH1L, ASPM, ATF7IP, ATG13, ATG7, ATP2A2, ATP2B4, ATP6V1B2, ATP8B4, ATRN, ATXN1, AURKA, B3GNT7, BAZ1A, BAZ2B, BCL2, BCOR, BIN2, BIRC5, BIRC6, BMP8B, BORA, BPTF,
BTBD7, BUB1, BUB1B, BUB3, CAMK2D, CAP1, CAPRIN1, CAPZA1, CAPZB, CARD16, CBFA2T3, CBL, CCNA2, CCNB1, CCNB2, CCNF, CCR1, CCR2, CD44, CDC14A, CDC20, CDC25B, CDC25C, CDC27, CDC42EP3,
CDCA2, CDCA3, CDCA8, CDK12, CDK13, CDK19, CDK20, CDK5RAP2, CDK6, CEACAM6, CELF2, CENPA, CENPE, CENPF, CEP170, CEP350, CERS6, CHCHD3, CHST11, CHSY1, CILK1, CITED2, CKAP2, CKAP2L, CKAP5,
CLASP1, CLASP2, CLPB, CLSTN1, CLSTN2, CLTC, CMIP, CMSS1, CNIH4, CNOT2, CNTRL, CPM, CPT1A, CREB3L2, CTCF, CTIF, CUL1, CYRIB, CYTH4, DCAF12, DCAF4, DCAF6, DCAF7, DDX56, DENND10,
DENND1A, DENND2D, DENND4A, DEPDC1, DGKD, DHDDS, DHRS9, DIAPH1, DIAPH3, DIP2B, DIS3L2, DISC1, DKC1, DLGAP5, DNAAF9, DNAJC5, DOCK10, DOCK11, DOCK2, DOCK8, DPYD, DTNA, DUS2, DUSP6, DYM,
ECT2, EDEM1, EEF2K, EHBP1, EHD4, EHMT1, EIF3H, EIF4G3, ELF4, ELMO1, ELOF1, ENC1, ERBIN, ERC1, ERC2, ERLIN1, ESYT2, ETV6, EVI2B, EXOC4, FAF1, FAM107B, FAM78A, FAT1, FBXL5,
FBXO11, FBXW11, FCGR1A, FCHSD2, FDFT1, FLII, FLNB, FNBP1, FNDC3B, FOSL2, FOXJ3, FOXN3, FOXP1, FOXP2, FRY, FRYL, G2E3, GAB2, GAS2L3, GAS7, GFI1, GGA2, GIGYF2, GIMD1, GLCCI1,
GLYAT, GNAQ, GNB1, GOLGA8N, GPBP1L1, GPCPD1, GPD2, GPSM2, GRAMD1B, GRAMD4, GRB2, GSE1, GSK3B, GSPT1, GTSE1, H2BC14, HDAC4, HDAC9, HELZ, HERC1, HIPK1, HIPK3, HJURP, HMGB2, HMMR,
HNRNPL, HSPA4, HUWE1, IARS1, IGF2BP2, IKZF1, IL12RB2, IL17RA, IL1RAP, IL6R, INCENP, INPP4B, INPP5D, INSR, INTS3, IPCEF1, IRAK3, ITGA4, ITGA5, ITPR1, JADE2, JARID2, JMJD1C, JPT1, KANK1,
KANSL1, KAT6A, KCNH8, KCNN2, KDM2A, KDM2B, KDM3B, KDM4A, KDM4C, KDM5B, KIAA0586, KIAA0930, KIF14, KIF18A, KIF18B, KIF20A, KIF20B, KIF22, KIF23, KIF26B, KIF2C, KIF4A, KIF4B, KIFC1, KIT,
KLF7, KMT2C, KNSTRN, KPNA2, LAMC1, LARP1, LARP4B, LCP2, LDLR, LGALS9C, LMNB1, LMO2, LMO4, LPP, LRCH1, LRRC8C, LRRC8D, LRRFIP1, LYN, LYST, MACF1, MACROH2A1, MAD1L1, MAP3K1, MAP3K5,
MAP4K4, MAPK14, MAPKAP1, MAPKAPK2, MARK2, MARK3, MBNL1, MBTPS1, MCOLN2, MDN1, MED13L, MEF2C, MEF2D, MGA, MGAT5, MICU1, MIDEAS, MIS18BP1, MKI67, MLLT10, MNAT1, MNDA, MRTFA, MS4A4A, MS4A6A,
MS4A7, MTCL2, MTDH, MTMR10, MTMR6, MVB12B, MYB, MYC, MYCBP2, MYH9, MYO10, MYO18A, NAA15, NACC2, NAT10, NCAM2, NCAPD2, NCAPH, NCK2, NCKAP1L, NCOA2, NCOA3, NCOR1, NDC80, NEK2,
NEK6, NF1, NFATC3, NIBAN1, NIPBL, NLRP3, NPFF, NR3C1, NSD1, NUCKS1, NUP35, NUP98, NXPE3, ORC4, OSBPL1A, OTULINL, P2RY2, P2RY6, P2RY8, PAG1, PALM2AKAP2, PARP4, PARP8, PBRM1, PBX3,
PCDHB11, PCM1, PCNX1, PDE3B, PDE7A, PDS5A, PDS5B, PHACTR1, PHACTR3, PHIP, PHLPP1, PICALM, PIF1, PIK3AP1, PIK3CB, PIK3CG, PIK3R1, PIKFYVE, PKP4, PLB1, PLCG2, PLEKHA2, PLK1, PMEPA1, POC5,
POLR1A, PPHLN1, PPP1R10, PPP1R12A, PPP1R9B, PPP2R5C, PPP3CA, PRC1, PRDM10, PREX1, PRG2, PRKCA, PRKCB, PRKCD, PRR11, PRRC2C, PRSS12, PSD3, PSME4, PSRC1, PTEN, PTK2B, PTPN12, PTPRC, PTPRJ,
PTTG1, PUM1, PUM2, PXK, QKI, RAB27A, RAB31, RAB7A, RACGAP1, RAD21, RANGAP1, RAP1GDS1, RASA3, RASAL2, RASSF4, RB1CC1, RBL2, RBM15, RBM6, RBMX, RBPJ, RCOR1, RCSD1, REEP4, RET,
REV3L, REXO5, RFX8, RHBDD1, RNASEH2B, RNF216, RNF24, RNF26, RPL32, RPTOR, RREB1, RSBN1, RSRC1, RTN3, RUBCNL, RUNX1, RUNX2, RXRA, SACK1D, SAMHD1, SAMSN1, SAPCD2, SASH1, SATB1, SATB2,
SCFD2, SDAD1, SDC2, SEC24D, SELPLG, SEMA4D, SENP6, SERPINB2, SESN3, SETD2, SETD5, SETDB2, SF3B3, SFMBT2, SGK3, SH3KBP1, SIK3, SIMC1, SINHCAF, SIRPB2, SKI, SLC22A16, SLC2A1, SLC2A5, SLC2A9,
SLC45A4, SLC7A8, SLC8A1, SMAD3, SMARCA2, SMARCC1, SMIM3, SMTN, SMYD3, SNTB1, SNX2, SPAG5, SPAG9, SPDL1, SPIDR, SPRED2, SPTBN1, SRGAP2, SRGAP2C, SRPK2, ST3GAL1, ST3GAL3, ST3GAL4, STARD8, STIM1,
STING1, STIP1, STK10, STRN3, STT3B, STXBP5, SUN2, SYK, TACC3, TADA3, TAF1, TANGO6, TAOK1, TAOK3, TASOR, TAX1BP1, TBC1D1, TBC1D14, TBC1D5, TBC1D8, TCERG1, TCF12, TDRD7, TEAD1, TEC,
TEX2, TGFBR2, THADA, THSD7A, TIMM10, TKT, TLE4, TM7SF3, TMBIM4, TMEM116, TMEM131, TMEM131L, TMEM267, TMTC1, TNFRSF1A, TNKS2, TNPO3, TNS3, TOP2A, TOP2B, TOX4, TPCN1, TPX2, TRAF3IP3, TRAPPC9,
TRERF1, TRHDE, TRIM14, TRIM25, TRIP12, TSPAN14, TTC7A, TTK, TUBGCP3, TXNDC11, TXNRD1, TYW1, UBAC2, UBE2C, UBE2E2, UBR5, UCK2, UHRF2, UIMC1, UNC5C, USP32, USP34, USP47, USP7, USP9X,
UTRN, UVRAG, VAPA, VAV3, VLDLR, VPS13B, VPS13C, VPS54, WAC, WDFY2, WDFY3, WDR43, WDR49, WDR70, WEE1, WIPF1, WNK1, WWP2, XPO1, XPO6, XRCC5, XYLT1, YWHAG, ZC3H11A, ZC3H6,
ZC3HAV1, ZCCHC7, ZEB2, ZFAND3, ZMYM4, ZMYND8, ZNF106, ZNF438, ZNF439, ZNF516, ZNF521, ZNF804A, ZNF93, ZSWIM6

Set: GSE120612 6 V 2 ETOPOSIDE HUMAN
Study: GSE120612
